Set: Tamoxifen
Species: Homo sapiens
Database: Enrichr library LINCS L1000 Chem Pert Consensus Sigs
Set type: genes differentially expressed after treatment with a drug or compound
Resource: https://maayanlab.cloud/sigcom-lincs/#/Download

Up-regulated or higher (247):
AACS, ACACA, ACAT2, ACBD3, ACKR4, ACO1, ACOX2, ACSL1, ACSL3, ACTN1, AHNAK2, AK4, AKR1A1, ALOX5, AMACR, AMDHD2, ANKRD10, ANXA3, APOD, AQP9, ARG1, ARL4C, ARMCX1, ARMCX2, AZGP1,
BBOX1, BCL2A1, BEX4, BHLHE40, BLVRB, BNIP3L, C1RL, CAPG, CAPN3, CBLB, CCL13, CCN3, CCNG2, CD164, CD52, CD9, CDC25B, CDK4, CEACAM6, CETN2, CFB, CHI3L1, CHRDL1, CKS2, CLCN6,
CLEC7A, CLN3, CRISP3, CRYL1, CST1, CSTB, CTSB, CTSK, CYBRD1, CYP1B1, CYP4F3, CYP51A1, DAB2, DBI, DDIT3, DDIT4, DHCR24, DHCR7, DOK5, DPYD, DPYSL2, DRAM1, EBP, ELOVL6, EMP3,
ENO2, ERG28, F5, FADS1, FADS2, FAM110B, FAM117A, FAP, FASN, FDFT1, FDPS, FGGY, FTH1, FUCA1, G6PD, GALNT7, GEM, GNPDA1, GPNMB, GPR137B, GPX4, GSPT2, GULP1, HMG20B, HMGA2,
HMGCR, HMGCS1, HMOX1, HPGD, HS1BP3, HSD17B14, HSD17B7, IDH1, IDI1, IFITM1, IFITM2, IFITM3, IGF2BP3, IL1R1, IL1RN, INSIG1, INSIG2, IRS2, JADE2, KCNN2, KDELR3, LAMTOR3, LDLR, LIPA, LPIN1,
LRIG1, LSP1, LSS, LTF, LY96, LYST, MAFB, MANBA, MB, ME1, MEIS1, MEIS2, MGAT4B, MICA, MLPH, MME, MSMO1, MVD, MYB, MYO1D, NAMPT, NDFIP1, NEU1, NFE2, NMI,
NPC1, NPC2, NPL, NQO1, NSDHL, NUPR1, ORAI3, PAK1, PANK3, PCP4, PCYT2, PDGFC, PDZK1IP1, PEG10, PEPD, PER3, PERP, PGD, PHLDA2, PHYH, PIP, PMEL, PNPLA3, POR, PRUNE2,
PSMB8, PTGIS, PTP4A3, QDPR, QPRT, RAB32, RAB5B, RABGAP1L, RBM47, RDH11, RGS17, RNMT, RRAGC, RRAGD, RXRA, S100A11, SC5D, SCD, SDCBP, SELENOP, SH3BGRL, SH3BP5, SH3TC1, SHMT1, SLC16A6,
SLC17A5, SLC25A1, SLC29A2, SLC2A10, SLC2A6, SLC38A6, SLC67A1, SLC7A7, SLC7A8, SLCO4C1, SOD2, SORL1, SPG21, SPP1, SPRY2, SQLE, SQSTM1, SRD5A1, SREBF1, SREBF2, SRPX, STK26, STX4, TBL1X, TFPI,
THBS2, TM7SF2, TMEM135, TMEM97, TNFAIP2, TNFRSF1A, TNIK, TPP1, TPSAB1, TPSB2, TRAPPC3, TRIB3, TTC3, TYRP1, UAP1L1, VAT1, VCAM1, WBP2, WDR19, WIPI1, ZFP36L1, ZMIZ1

Down-regulated or lower (248):
A2M, ABCG1, ACOT7, ACSL5, ACTA2, ADAM19, ADAM28, ADGRF5, ADIRF, AFG2B, AKAP9, AMOTL2, AOPEP, APLP1, AQP3, AREG, ARPC5L, ASRGL1, ATF3, BEX1, BIRC2, BIRC3, BMP6, BTBD3, BTG3,
CA2, CADM1, CCDC68, CCL4, CCL5, CCN1, CCN2, CCT2, CD38, CD93, CD96, CDC25A, CDC45, CFAP20, CFD, CHGA, CLDND1, CLEC3B, CLTB, COL2A1, COL3A1, COL9A3, CPE, CPM, CRLF1,
CSGALNACT1, CSRP2, CST6, CTSW, DDX10, DDX21, DEFB1, DKK1, DLC1, DNAJB4, DNAJC6, DNAJC7, DOCK4, DPY19L1, DST, DTL, EIF5A, ENC1, EOGT, EPCAM, EZH2, F3, FAIM, FANCG, FASTKD5,
FGF9, FKBP11, FKBP1B, FOSB, FRZB, FSD1, FYN, FZD10, GABPB1, GADD45A, GADD45B, GALC, GJA1, GLIPR1, GNLY, GPM6B, GPX7, GREB1, GRIA2, GTPBP8, GZMA, HACD2, HBB, HBEGF, HEY1,
HNRNPM, HSP90B1, HSPA1A, HSPB8, HYAL1, ID1, ID3, IDO1, IER5, IFI27, IFI6, IL18, IL7R, INA, ITIH5, ITM2C, KLF4, KRT13, KRT16, KRT17, LAMB1, LAMP5, LIMCH1, LSM5, MBNL2,
MCAM, MCL1, MECOM, MLLT11, MSLN, MSX1, MT1E, MT1F, MT1M, MTMR2, MYBL1, MYCBP, MYO1B, NAAA, NAT1, NCALD, NDRG2, NEDD9, NEFM, NELL2, NETO2, NID1, NLGN4X, NOTCH3, NPR3,
NPTX2, NPY1R, NRCAM, NRGN, NUTF2, OASL, ODC1, OLFM1, OLFML2A, ORM1, OSTF1, P2RX5, P3H2, PALLD, PCDH17, PDE4B, PDE4D, PDGFRA, PFDN4, PLAC8, PLCB1, PLPP1, PLXNA2, PMAIP1, POLG2,
POLR1E, PPP2R1B, PRF1, PRKACB, PRSS12, PRSS23, PSAT1, PSMA7, PSMC3IP, PTCH1, PTDSS1, PTP4A1, PTPRM, PTS, RAMP3, RAPGEF2, RAPGEF5, RBM34, RCAN1, RCAN2, RGCC, RGS5, RNASET2, RND3, RPN2,
RTN1, S100P, SDC2, SELENOW, SERPINA3, SERPINB4, SERPINB9, SIK1, SLC30A1, SLC6A14, SLCO2A1, SMAD6, SMURF2, SMYD2, SNAP25, SNAPC1, SOX17, SPARCL1, SRGN, STAT4, STC2, STK17A, STMN2, STX1A, TAGLN,
TCIM, TEK, TES, TGFA, TGFB2, THBD, THBS1, TIPARP, TMEM204, TMSB15A, TOMM20, TPPP3, TRH, TRIM36, TSPAN13, TSPAN7, TUBB6, TXNIP, USP7, VLDLR, WIF1, WNT5A, ZEB1
